Set: CRCGN015_MCF10A.WT.HP_24H:O13
Species: Homo sapiens
Database: Harmonizome dataset Carcinogenome Chemical Perturbation Carcinogenicity Signatures
Description: catechol 98.9 um perturbation at 24 h in MCF10A.WT.HP (Carcinogenome)
Set type: small molecule perturbation
Association: gene-small molecule perturbation associations by differential expression of gene following small molecule perturbation
Measurement: gene expression by L1000 assay

Increased expression (52):
- CNRIP1 (cannabinoid receptor interacting protein 1)
- AGR2 (anterior gradient 2, protein disulphide isomerase family member)
- WIF1 (Wnt inhibitory factor 1)
- SNAP25 (synaptosome associated protein 25)
- MAPKAPK5 (MAPK activated protein kinase 5)
- RRS1 (regulator of ribosome synthesis 1)
- SGCB (sarcoglycan beta)
- SLC5A6 (solute carrier family 5 member 6)
- CCDC92 (coiled-coil domain containing 92)
- STMN2 (stathmin 2)
- VGLL4 (vestigial like family member 4)
- IFT81 (intraflagellar transport 81)
- OLFML3 (olfactomedin like 3)
- MUC4 (mucin 4, cell surface associated)
- MEF2C (myocyte enhancer factor 2C)
- TBPL1 (TATA-box binding protein like 1)
- VPS37B (VPS37B subunit of ESCRT-I)
- YWHAH (tyrosine 3-monooxygenase/tryptophan 5-monooxygenase activation protein eta)
- PDE6D (phosphodiesterase 6D)
- PFN2 (profilin 2)
- RIPPLY2-CYB5R4 (RIPPLY2-CYB5R4 readthrough)
- CCNJ (cyclin J)
- CD248 (CD248 molecule)
- NLRP2 (NLR family pyrin domain containing 2)
- LRRC49 (leucine rich repeat containing 49)
- SMN2 (survival of motor neuron 2, centromeric)
- ARHGEF40 (Rho guanine nucleotide exchange factor 40)
- CCNL1 (cyclin L1)
- EIF2B1 (eukaryotic translation initiation factor 2B subunit alpha)
- ATP2C2 (ATPase secretory pathway Ca2+ transporting 2)
- PPP1R15A (protein phosphatase 1 regulatory subunit 15A)
- ABCC5 (ATP binding cassette subfamily C member 5)
- CEP192 (centrosomal protein 192)
- IRF6 (interferon regulatory factor 6)
- OSR2 (odd-skipped related transciption factor 2)
- E2F5 (E2F transcription factor 5)
- PDCL3 (phosducin like 3)
- H2AX (H2A.X variant histone)
- NEFL (neurofilament light chain)
- EFHD1 (EF-hand domain family member D1)
- NKRF (NFKB repressing factor)
- USP39 (ubiquitin specific peptidase 39)
- COX6A1 (cytochrome c oxidase subunit 6A1)
- IFT52 (intraflagellar transport 52)
- AP1AR (adaptor related protein complex 1 associated regulatory protein)
- NXT2 (nuclear transport factor 2 like export factor 2)
- VSNL1 (visinin like 1)
- LGMN (legumain)
- DVL3 (dishevelled segment polarity protein 3)
- TMSB15C (thymosin beta 15C)
- CRABP1 (cellular retinoic acid binding protein 1)
- SLC17A7 (solute carrier family 17 member 7)

Decreased expression (60):
- NPDC1 (neural proliferation, differentiation and control 1)
- PSMB8 (proteasome 20S subunit beta 8)
- NUP85 (nucleoporin 85)
- TIMM9 (translocase of inner mitochondrial membrane 9)
- GOLT1B (golgi transport 1B)
- MRPS7 (mitochondrial ribosomal protein S7)
- MRPL58 (mitochondrial ribosomal protein L58)
- TIMP1 (TIMP metallopeptidase inhibitor 1)
- VDAC1 (voltage dependent anion channel 1)
- DNAJA3 (DnaJ heat shock protein family (Hsp40) member A3)
- ARID4B (AT-rich interaction domain 4B)
- ACOX1 (acyl-CoA oxidase 1)
- SAP30BP (SAP30 binding protein)
- TMEM115 (transmembrane protein 115)
- JTB (jumping translocation breakpoint)
- FBXO7 (F-box protein 7)
- GALK1 (galactokinase 1)
- NAT9 (N-acetyltransferase 9)
- KCTD2 (potassium channel tetramerization domain containing 2)
- ZNF672 (zinc finger protein 672)
- CASKIN2 (CASK interacting protein 2)
- LLGL2 (LLGL scribble cell polarity complex component 2)
- TKT (transketolase)
- TMEM94 (transmembrane protein 94)
- DTD1 (D-aminoacyl-tRNA deacylase 1)
- ERAL1 (Era like 12S mitochondrial rRNA chaperone 1)
- IFRD2 (interferon related developmental regulator 2)
- RBM34 (RNA binding motif protein 34)
- RTRAF (RNA transcription, translation and transport factor)
- GGA3 (golgi associated, gamma adaptin ear containing, ARF binding protein 3)
- FKBP10 (FKBP prolyl isomerase 10)
- CDR2L (cerebellar degeneration related protein 2 like)
- ZNF430 (zinc finger protein 430)
- DNAJC1 (DnaJ heat shock protein family (Hsp40) member C1)
- TOMM20 (translocase of outer mitochondrial membrane 20)
- GMPPA (GDP-mannose pyrophosphorylase A)
- GGPS1 (geranylgeranyl diphosphate synthase 1)
- MUL1 (mitochondrial E3 ubiquitin protein ligase 1)
- REXO4 (RNA exonuclease 4)
- KYAT1 (kynurenine aminotransferase 1)
- WBP2 (WW domain binding protein 2)
- ARAP2 (ArfGAP with RhoGAP domain, ankyrin repeat and PH domain 2)
- YME1L1 (YME1 like 1 ATPase)
- HLA-C (major histocompatibility complex, class I, C)
- ZNF282 (zinc finger protein 282)
- HAX1 (HCLS1 associated protein X-1)
- SFI1 (SFI1 centrin binding protein)
- PMPCA (peptidase, mitochondrial processing subunit alpha)
- LIPG (lipase G, endothelial type)
- PSMB9 (proteasome 20S subunit beta 9)
- SEC14L2 (SEC14 like lipid binding 2)
- FBXO21 (F-box protein 21)
- HLA-G (major histocompatibility complex, class I, G)
- ERGIC2 (ERGIC and golgi 2)
- SUMO4 (small ubiquitin like modifier 4)
- LOC128031832 (uncharacterized LOC128031832)
- H1-0 (H1.0 linker histone)
- TPRA1 (transmembrane protein adipocyte associated 1)
- NSA2 (NSA2 ribosome biogenesis factor)
- NSMF (NMDA receptor synaptonuclear signaling and neuronal migration factor)
